BRD-K76805682_-666_MCF7_6.0_h_10.0_um
Homo sapiens, Harmonizome dataset LINCS L1000 CMAP Signatures of Differentially Expressed Genes for Small Molecules

Set type: small molecule perturbation
Association: gene-small molecule associations by differential expression of gene following small molecule perturbation
Measurement: gene expression by L1000 assay

Increased expression (9):
- JCHAIN (joining chain of multimeric IgA and IgM)
- 1060P11.3
- MAN1A1 (mannosidase alpha class 1A member 1)
- KRT6B (keratin 6B)
- DIPK1A (divergent protein kinase domain 1A)
- CD52 (CD52 molecule)
- OLFM4 (olfactomedin 4)
- RPL10 (ribosomal protein L10)
- REG1A (regenerating family member 1 alpha)

Decreased expression (5):
ALCAM, CDH2, KIF14, LMO2, TFPI
